Gene list: LJP008 HA1E 24H-CGP-60474-3.33
Species: Homo sapiens
Database: Enrichr library LINCS L1000 Chem Pert
Set type: genes differentially expressed after treatment with a drug or compound
Resource: https://clue.io/

Up-regulated or higher (100):
ACKR3, ADD3, ADH1B, AKR1C1, ALDH5A1, ANKRD36B, APLP2, ASPN, ASRGL1, ATRAID, BCL11A, BEX3, BSCL2, CA12, CADM1, CAMK2N1, CD302, CERS6, CFD, CLCA1, COL11A1, COL5A2, COLEC12, CPD, CREB1,
CTSO, CTSZ, CXADR, CXCR4, CYP1A2, DMTF1, EGR1, FBLN1, FGFR3, FHL1, GATAD1, GHR, GOLIM4, GPM6A, GUSBP3, HEPH, HERPUD1, HEY1, HIP1, IQGAP1, ITGA8, ITM2A, ITM2C, KLHL24, LAMP5,
LEF1, LMO3, LOC100272216, LTBP1, MAOA, MEF2C, MEIS1, MMP11, MN1, NT5E, OAS2, ORAI2, PCK1, PDGFRA, PERP, PLPPR4, PRAME, PRKAR2B, PRKCH, PTCH1, RAMP1, RBP1, RBP4, REL, RGS5,
RUBCNL, SCARB2, SCD5, SCG2, SELENBP1, SELENOP, SERPINF1, SLC26A2, SPON1, SRSF7, STC1, SULF1, TCF4, TMEM260, TMEM50B, TRA2A, TRH, TRPS1, TSPAN7, TTC3, TXNIP, TYROBP, ZEB1, ZNF264, ZSCAN18

Down-regulated or lower (76):
- ADGRG2 (adhesion G protein-coupled receptor G2)
- AK4 (adenylate kinase 4)
- ANXA3 (annexin A3)
- ATP1B1 (ATPase Na+/K+ transporting subunit beta 1)
- AZGP1 (alpha-2-glycoprotein 1, zinc-binding)
- BASP1 (brain abundant membrane attached signal protein 1)
- BNIP3 (BCL2 interacting protein 3)
- CCNA2 (cyclin A2)
- CCNB2 (cyclin B2)
- CCT5 (chaperonin containing TCP1 subunit 5)
- CD24 (CD24 molecule)
- CDC20 (cell division cycle 20)
- CRK (CRK proto-oncogene, adaptor protein)
- CRYAB (crystallin alpha B)
- CYP1B1 (cytochrome P450 family 1 subfamily B member 1)
- CYTL1 (cytokine like 1)
- DCK (deoxycytidine kinase)
- DKK1 (dickkopf Wnt signaling pathway inhibitor 1)
- DNAJB1 (DnaJ heat shock protein family (Hsp40) member B1)
- DNAJC9 (DnaJ heat shock protein family (Hsp40) member C9)
- EBP (EBP cholestenol delta-isomerase)
- FABP7 (fatty acid binding protein 7)
- FHL2 (four and a half LIM domains 2)
- GABRP (gamma-aminobutyric acid type A receptor subunit pi)
- GLRX (glutaredoxin)
- GTPBP8 (GTP binding protein 8)
- GYG1 (glycogenin 1)
- H2AX (H2A.X variant histone)
- HOXA10 (homeobox A10)
- HSPA8 (heat shock protein family A (Hsp70) member 8)
- IDI1 (isopentenyl-diphosphate delta isomerase 1)
- IVNS1ABP (influenza virus NS1A binding protein)
- JMJD6 (jumonji domain containing 6, arginine demethylase and lysine hydroxylase)
- KIF14 (kinesin family member 14)
- KLK6 (kallikrein related peptidase 6)
- KRT14 (keratin 14)
- KRT17 (keratin 17)
- KRT23 (keratin 23)
- KRT7 (keratin 7)
- LDLR (low density lipoprotein receptor)
- LTF (lactotransferrin)
- MAFF (MAF bZIP transcription factor F)
- MARCKS (myristoylated alanine rich protein kinase C substrate)
- MBNL2 (muscleblind like splicing regulator 2)
- MCAM (melanoma cell adhesion molecule)
- MTHFD2 (methylenetetrahydrofolate dehydrogenase (NADP+ dependent) 2, methenyltetrahydrofolate cyclohydrolase)
- MYBPC1 (myosin binding protein C1)
- NARF (nuclear prelamin A recognition factor)
- NEFH (neurofilament heavy chain)
- NIBAN1 (niban apoptosis regulator 1)
- NKX3-1 (NK3 homeobox 1)
- NPY1R (neuropeptide Y receptor Y1)
- PACSIN2 (protein kinase C and casein kinase substrate in neurons 2)
- PCNA (proliferating cell nuclear antigen)
- PFKP (phosphofructokinase, platelet)
- PIP (prolactin induced protein)
- PKM (pyruvate kinase M1/2)
- POLE2 (DNA polymerase epsilon 2, accessory subunit)
- PRPF4 (pre-mRNA splicing tri-snRNP complex factor PRPF4)
- PRSS23 (serine protease 23)
- RARRES1 (retinoic acid receptor responder 1)
- SLC16A3 (solute carrier family 16 member 3)
- SLC22A3 (solute carrier family 22 member 3)
- SUV39H1 (SUV39H1 histone lysine methyltransferase)
- TCN1 (transcobalamin 1)
- TM4SF1 (transmembrane 4 L six family member 1)
- TOP2A (DNA topoisomerase II alpha)
- TRAPPC3 (trafficking protein particle complex subunit 3)
- TUBB3 (tubulin beta 3 class III)
- TUBB4B (tubulin beta 4B class IVb)
- TYMS (thymidylate synthetase)
- UBE2C (ubiquitin conjugating enzyme E2 C)
- USP1 (ubiquitin specific peptidase 1)
- VDAC1 (voltage dependent anion channel 1)
- XBP1 (X-box binding protein 1)
- ZDHHC6 (zDHHC palmitoyltransferase 6)
